Organism: Homo sapiens
Source: Harmonizome dataset LINCS L1000 CMAP Signatures of Differentially Expressed Genes for Small Molecules
Set type: small molecule perturbation
Association: gene-small molecule associations by differential expression of gene following small molecule perturbation
Measurement: gene expression by L1000 assay

Increased expression (76):
- 1060P11.3
- CPD (carboxypeptidase D)
- TRAF5 (TNF receptor associated factor 5)
- PRSS8 (serine protease 8)
- GALNT7 (polypeptide N-acetylgalactosaminyltransferase 7)
- SLC38A1 (solute carrier family 38 member 1)
- BHLHE40 (basic helix-loop-helix family member e40)
- SEMA5A (semaphorin 5A)
- NR2F2 (nuclear receptor subfamily 2 group F member 2)
- OBSL1 (obscurin like cytoskeletal adaptor 1)
- ALDH6A1 (aldehyde dehydrogenase 6 family member A1)
- HOXC6 (homeobox C6)
- PCMTD2 (protein-L-isoaspartate (D-aspartate) O-methyltransferase domain containing 2)
- MEIS1 (Meis homeobox 1)
- TSC22D3 (TSC22 domain family member 3)
- GULP1 (GULP PTB domain containing engulfment adaptor 1)
- SYBU (syntabulin)
- DDIT4 (DNA damage inducible transcript 4)
- SCGB2A2 (secretoglobin family 2A member 2)
- SH3YL1 (SH3 and SYLF domain containing 1)
- GRB7 (growth factor receptor bound protein 7)
- TRIM2 (tripartite motif containing 2)
- NDRG1 (N-myc downstream regulated 1)
- CA11 (carbonic anhydrase 11 (inactive))
- ZKSCAN1 (zinc finger with KRAB and SCAN domains 1)
- MYLIP (myosin regulatory light chain interacting protein)
- ELF3 (E74 like ETS transcription factor 3)
- CRIP1 (cysteine rich protein 1)
- HOXB6 (homeobox B6)
- MYO6 (myosin VI)
- PRKCQ (protein kinase C theta)
- XBP1 (X-box binding protein 1)
- CTH (cystathionine gamma-lyase)
- FXYD3 (FXYD domain containing ion transport regulator 3)
- ERBB3 (erb-b2 receptor tyrosine kinase 3)
- SCNN1A (sodium channel epithelial 1 subunit alpha)
- TFPI2 (tissue factor pathway inhibitor 2)
- KLHDC2 (kelch domain containing 2)
- BLNK (B cell linker)
- TOM1L1 (target of myb1 like 1 membrane trafficking protein)
- CDKN1C (cyclin dependent kinase inhibitor 1C)
- SULT1A1 (sulfotransferase family 1A member 1)
- TRAPPC6A (trafficking protein particle complex subunit 6A)
- SCGB2A1 (secretoglobin family 2A member 1)
- RPS6KA2 (ribosomal protein S6 kinase A2)
- FSD1 (fibronectin type III and SPRY domain containing 1)
- PCCA (propionyl-CoA carboxylase subunit alpha)
- ESR1 (estrogen receptor 1)
- HOXB2 (homeobox B2)
- SIDT2 (SID1 transmembrane family member 2)
- ELAPOR1 (endosome-lysosome associated apoptosis and autophagy regulator 1)
- ZNF451 (zinc finger protein 451)
- CSAD (cysteine sulfinic acid decarboxylase)
- LAMP2 (lysosome associated membrane protein 2)
- LOXL2 (lysyl oxidase like 2)
- ABCG1 (ATP binding cassette subfamily G member 1)
- MUC1 (mucin 1, cell surface associated)
- AHNAK (AHNAK nucleoprotein)
- CCNG2 (cyclin G2)
- SYT17 (synaptotagmin 17)
- ANK3 (ankyrin 3)
- COBL (cordon-bleu WH2 repeat protein)
- CAPN1 (calpain 1)
- DEFB1 (defensin beta 1)
- MLPH (melanophilin)
- APOD (apolipoprotein D)
- FAXDC2 (fatty acid hydroxylase domain containing 2)
- GALNT12 (polypeptide N-acetylgalactosaminyltransferase 12)
- FNBP1L (formin binding protein 1 like)
- WFDC2 (WAP four-disulfide core domain 2)
- PAN2 (poly(A) specific ribonuclease subunit PAN2)
- TSC22D1 (TSC22 domain family member 1)
- SCGB1D2 (secretoglobin family 1D member 2)
- SPDEF (SAM pointed domain containing ETS transcription factor)
- GAS1 (growth arrest specific 1)
- PCK2 (phosphoenolpyruvate carboxykinase 2, mitochondrial)

Decreased expression (121):
GBP1, KRT13, UBE2C, MAD2L1, TYMS, LIPG, SFN, OIP5, PHLDA2, RAD51, MMP9, BMP2, ASPM, CDC6, MCM4, NUSAP1, GABRE, HMGB1, FGFR3, CCNF, CDC25A, FOXM1, COCH, SMC4, CA2,
PBK, FOS, YKT6, DTL, LMNB1, ANOS1, HSPA8, TTK, CDCA8, MYBL2, CENPA, ELN, RAD51AP1, CDC42, CDK1, CDC20, MELK, ANP32E, IL13RA2, NCAPG, ACTB, LYZ, TUBG1, UBE2S, MCM10,
CDCA3, CYP51A1, TACC3, CASP10, CEP55, DLGAP5, DUOX2, HMMR, SPON1, NEK2, PLK1, TUBB4B, SUPV3L1, GTSE1, CXCL10, KRT6B, DHCR7, POLE2, LTF, TPX2, CKS2, KIF20A, SERPINE1, BTG3, CCNE2,
PRC1, RRM2, SPINK1, CDC45, HSPH1, GAL, TMEM158, FXYD5, NDC80, KIF4A, SRM, KIF18B, SPC25, FN1, OLFM4, MKI67, HJURP, CDKN3, FRZB, MALL, AEBP1, BUB1, HSP90AA1, TUBA4A, FABP5,
SERPINE2, AURKA, BIRC5, HMGCS1, SPRR1A, KRT14, SUV39H1, EXO1, CD48, KIF23, CCNA2, NCAPH, CD24, DLK1, FABP7, SKP2, ENO1, AKR1C2, HSPA1A, SATB1, PTTG1

Gene set: BRD-K08799216_pelitinib_SKBR3_24_h_0.04_um
